Organism: Homo sapiens
Source: Enrichr library RNAseq Automatic GEO Signatures Human
Set type: genes differentially expressed between conditions of a GEO RNA-seq study

Up-regulated or higher (250):
A4GALT, AACSP1, ABAT, ABCA3, ABCA6, ABHD6, ADAM22, ADGRL3, AMPD3, ANO3, APOBEC3C, APOBEC3G, ARAP2, ARHGAP17, ARHGEF3, ARL6IP5, ATF7IP2, ATM, ATP1B1, ATP2C1, AUTS2, BCAR3, BCL2L1, BCL2L11, BMP2K,
C14orf132, CACNA1E, CACNG4, CADPS2, CAMP, CAV2, CBFA2T3, CCL17, CCP110, CCR7, CD44, CD6, CD84, CD86, CDC50A, CDKN2A, CERS4, CFLAR, CHST2, CIITA, CLDN16, CLIC2, CMTM6, COL6A1, CREB3L1,
CRIP1, CROT, CRYZ, CSF2RB, CSRNP3, CTNND1, CTSH, CUX2, CXCL10, CXCL9, CYB561A3, CYS1, DAAM1, DACT1, DENND4A, DENND5A, DLG3, DNASE1L3, DOCK10, DOK4, DPYS, DPYSL2, DTNB, DUSP4, DZIP3,
E2F7, EMX1, ENTPD2, EPS8L2, EVC, F2R, FAM78B, FAS, FDXR, FILIP1, FLOT2, FLVCR2, FOXP4, FRMPD2, FRMPD2B, FSCN1, FSD1L, FUCA1, FYB1, FYTTD1, GADD45A, GADD45G, GBP1, GBP2, GBP4,
GGT1, GK, GLIPR1, GPR55, GSN, HGSNAT, HHAT, HLA-DOB, HMGN3, IFIH1, IFT57, IL15, IL1R1, IL1R2, IL40, IL6ST, INPP1, ISCU, ISLR, ISLR2, ITGA9, ITGAM, ITPKB, ITPR1, JADE3,
KCNMA1, KDM4A, KHDRBS3, KIAA1549L, KIAA1671, KIF5C, KLHL6, LACTB, LHFPL2, LHX2, LMNA, MACO1, MERTK, MMD, MOCS1, MT2A, MVP, MXD4, MYO18B, MYOM1, NAGK, NCAN, NDFIP1, NEB, NECTIN1,
NEDD4L, NEK6, NFKBIE, NIN, NPL, NQO1, NRP2, NSF, NTNG1, NXPH3, OSBPL3, P2RY10, PARP14, PBX3, PCDHGC3, PDGFA, PDZRN3, PEA15, PHLDA3, PHYHIP, PIK3R3, PIWIL4, PLA1A, PLAGL1, PLAU,
PLD1, PLSCR1, PLXNB1, PLXNB2, PRAG1, PRRX1, PWWP3B, RAB29, RAB38, RASA1, RASSF2, RASSF4, RB1, RGS20, RNF152, RP11-1070B7.1, S100A14, SAMSN1, SCNN1G, SCYL2, SEMA5A, SESN1, SGPP1, SH3BGRL2, SH3TC1,
SHF, SLC1A4, SLCO5A1, SLFN12, SMAD7, SMARCA2, SMIM14, SMIM35, SNN, SNX20, SORL1, SOX9, SPOCK2, SSTR2, STAT1, STRA6, STX7, SYN1, SYNE1, SYNPO, TAGLN, TCF4, TDRD12, THY1, TJP2,
TMEM131L, TMEM200A, TMEM268, TNFAIP2, TNFRSF11A, TNFSF4, TNKS2, TNS3, TPRG1L, TRIM22, TSPAN15, TSPAN2, TUBA1A, TYK2, UBD, VAV2, VCAN, WHRN, WNT5A, WWC3, XXBAC-BCX105D18.9, YPEL5, ZMAT3, ZNF608, ZNF658B

Down-regulated or lower (250):
MSTO1, MAFK, SLC16A10, RRAGD, AKT1, REEP4, AGO2, TBC1D26, AFF3, TNFRSF13B, TMEM143, ATRNL1, STING1, ALOX5AP, IQGAP2, HMGB1P5, CHD7, CHRDL1, CHCHD4, DARS1, LYAR, H2BC19P, C12orf75, FAM78A, ARHGAP44,
KCNK1, SPON2, ARG2, B4GALT2, GOLGA8A, POLR2J3, ACSS1, PSAT1, COL18A1, RERE, SNU13, TOX2, CTNNAL1, CCDC88C, IL9RP3, PAICS, FTSJ1, H1-4, CTB-133G6.1, TP63, MT-ND4L, TCEA1P2, PSMG1, TBC1D27P, ZNF706,
PA2G4P4, H2BC10, MT-CO1, SLC39A3, SOX12, FBXO41, TRBC2, EMP3, TCAF2P1, LGMN, ENTREP3, BATF, PSMG4, RNF26, RASA4CP, SMAD3, APOBEC3B, IRAK1, MT-ATP6, LA16C-306E5.2, CD320, MZB1, TFAP4, POLR3G, DERL3,
ASNS, TERT, EXOSC2, IL12A, YDJC, ADAM23, NOB1, MT-CO3, PUS7, PIEZO1, SFXN4, RP11-176H8.1, TAF4B, FLI1, METTL26, RP11-872D17.8, TUBE1, SEPHS1, FKBP11, CHMP4BP1, RPF1, STX10, KCTD15, MTATP6P1, EXOSC9,
GLUL, CLN6, ST3GAL4, VCF2, UCK2, GRAP2, TANC1, TMED3, RBM28, CCDC163, BORCS7-ASMT, LOXL3, RABGGTB, DLL3, HTR6, SRM, TRPM8, SHISA5, TCF3, HPDL, BHLHA15, UNG, DKC1, UCHL3, SETD6,
DDN, PA2G4, UBALD2, SLC16A1, RNPS1, GTPBP3, VDR, ALG3, LTB4R, EPN2, COMTD1, PRDX4, LTK, DDX51, RP11-864I4.1, CITED2, NOS3, ERLIN2, PUM3, ELL2, RASA3, SLC25A4, P2RX5, FAM110B, RPGR,
RCC1, S1PR1, RP11-618P17.4, BZW1P2, EPB41L4B, SLC38A5, HMGN5, ZNG1B, MYO1F, GARS1, SHMT2, ASCL1, KHDC1, GALNT18, GNG7, NOLC1, MT-ND4, MFNG, MLXIP, IGHM, ATP8B2, WASF1, PXN, TXNDC5, HNRNPLL,
DUS3L, GRK2, DDX21, MSL3, TCOF1, PNN, STAMBPL1, EEF2KMT, ZNF276, MYC, CTH, PNP, CHST4, RUMY1, MNT, IGHV3-23, GIMAP1-GIMAP5, ERO1B, IGHV3-49, FAM86DP, ABC7-42404400C24.1, SLC4A11, DNAJC2, SLITRK1, GSDME,
KCNQ5, EIF4EBP1, SSB, CPNE5, GLYCTK, TNIK, FXN, WDR74, MYO1B, OAT, FARSB, SLC25A37, TRBC1, IMPDH2, SLC1A5, AC145212.1, PTPN3, MTCO1P40, SSBP4, SLC6A9, ICAM2, RP11-274B21.2, EMB, ENTR1, TTC39C,
HMGA1, XPOT, SLC43A1, PHF19, CD37, PVRIG, GIMAP7, RP11-201K10.3, FAM216A, SIGMAR1, CXCR4, H2BC13, PAXX, CBX3P9, RRP7BP, CAPN2, UBE2J1, KAT2A, HMGA1P5, SELL, PEMT, SULT1A4, IMPDH1, CDCA7L, FBXL14

Set: Screens Epstein-Barr Synthetic Lethal GSE93681 2
Study: GSE93681
